ACVR1 knockdown 96h A375
Homo sapiens, Enrichr library L1000 Kinase and GPCR Perturbations

Set type: genes differentially expressed after knockdown, knockout, mutation or overexpression of the named gene
Resource: https://clue.io/

Up-regulated or higher (300):
TMEM8B PPP4R4 IL21 SARS2 TBL3 BAIAP2L2 CEP63 GIT2 TBKBP1 ZNF287 NKX6-1 TTLL5 SPMAP2 EBLN2 COPS2 PPP5C KMT2D SCAP CACNG5 KDM4A KIAA1654 ECE1 AP3B1 GON4L TCEAL4
MCPH1 GNA11 MIPEP VPS50 LHCGR POFUT2 CYP3A43 GAPVD1 TAF7L CEBPB TMEM39B OR2B2 EEF1G ESRRA MTG1 THAP3 CAMTA2 MAB21L2 VIPR1 PHEX KCNJ14 MGC2752 BAZ2A CHD7 CBY1
AIMP1 SSTR1 GRIA1 HILPDA BICD2 CHRNA1 MRPL46 B9D2 RHOH KLHL35 FZD10 RFC1 GTPBP1 DAZAP2 CACNA1B DHRS12 SEC14L3 TREML2 ANAPC2 ENTPD2 ZSWIM1 LMTK2 FAM120C C22orf31 CNNM2
POU3F3 NSUN7 SNX5 TPSAB1 IVD CA11 MED28 AGPAT4 TAAR3P ZNF493 TCTN3 MGC2889 TNFRSF8 APBA3 PARD3 CAMK1D ARHGEF17 RRP7A SP100 CEACAM4 EEF1AKMT2 DIDO1 CRHR2 OR1E1 MRNIP
GOSR1 SNRPA MTMR6 GP6 NPRL3 ZNF137P NBR2 ANKMY1 ZZEF1 PTMS IFNA14 PGLYRP4 NDUFS7 ZNF202 PWP1 SERPINA1 IDH3B VAV2 AAGAB MEPE RRAGC ETV3 H3C6 MID1 GPT
GPR153 AKIRIN2-AS1 BCL2 TAS2R16 RIBC2 RREB1 MBNL3 SEZ6L ACTR5 SLC13A4 CHN1 APEX1 CEP68 SOHLH2 NCAPD3 FANCF GPR50 KCNJ10 OR7E36P MAP1A ZKSCAN5 HUWE1 PREX2 NDRG4 DNAJC15
WFDC8 ENGASE OR12D3 EPS15L1 C19orf73 LATS1 ZEB1 CNPY3 SUPT5H SENP5 ARNT MDM4 PDLIM1 CCDC181 RGS12 RALGPS1 GPER1 RAD52 KCNA10 CCDC59 TCF7L2 CUL7 NCOR1 LRRC8B GRPEL1
TUT7 ADAM7 DCAKD FASTKD2 ARHGEF15 HPS6 PYROXD1 OR7E24 LOC100127886 TTLL4 COX16 PAK4 CENPB PTCD1 FGF22 CDADC1 CACNA1E MAGI2 FYCO1 TSPYL2 ZNF839 ANK2 FBXO46 DCAF4 TBX5
TOPORS CLCN6 H4C1 NOP16 CUEDC1 TNNI3K NOX3 HYDIN PKLR MYH14 SCN8A HSD3B1 GFM1 RRH MAPK4 DDX52 AKT2 MCCC2 MLST8 TOB2 ZNF217 LOC157627 RPL23AP53 WDCP URB2
ASTN1 TMCO6 HCG9 OPRL1 JAK2 TTTY15 GRIN2C PSG11 GTF3C5 PEX7 OPN1SW WRAP73 HDC KIF22 FBL ULK4 RAPSN PRO2012 PGAP2 FZR1 EIF3A MYC RPS24 RNASEH2B GDF11
LOC100507630 ADCY9 TNKS OVOL1 CRISPLD2 KRT33A OXLD1 PEF1 SNAPC4 ZNF696 CCDC106 RUSC2 TAF12 LOC100130331 FBP2 RS1 IQCH FCF1 ULK2 LRP1B ORC4 USO1 MRM3 PPARG MAPK7
ZNF668 SHH TMEM183A ARHGEF38 KCNA4 INTS3 RPL32 CBFA2T3 DCAF15 ATP5F1C SIGLEC5 ATP4A HOXA7 GPATCH1 ZNF480 FAM182A BLTP3B OR2S2 RIOK2 RASGRP2 GPX5 SNRPA1 WDR12 PLSCR2 DNAJC4

Down-regulated or lower (300):
GMEB1, GGT1, FAM149B1, PNLIP, AMELY, KIR2DS3, PWAR5, ROM1, AQP2, CLDN1, MUC7, CYREN, DNM1, PAX1, STUB1, VOPP1, KCNJ9, SCNN1G, BCOR, GTF2H5, AHR, CLEC11A, DNM2, OSBPL10, NAA35,
LOC100129648, INPP5D, ASCC2, WAPL, MRC2, GOLGA2P5, HACD3, CTSL, IGHD, TVP23B, NUP188, GPR25, FOLR2, C1QBP, KCNH2, P2RX7, KLRK1, CYTH4, PADI3, IL4R, SNTB2, TIMM10B, ZFR2, ZNF556, PRR14L,
AKAP6, CLASP1, STYXL1, TUBD1, GSTM1, FOXE1, STX11, SLC52A2, BYSL, CMPK1, CYP3A4, NDST4, PIDD1, KYAT3, CENPO, LCN1, ELOVL1, PIK3R5, IKBKB, SREBF2, TCF21, POM121, GLB1L, PLEKHA4, CLDN10,
RPN1, LDB1, SPANXC, SUPT7L, TMEM50A, FFAR2, PRKACG, HNF1B, TNFRSF11B, RAB4B, RFXAP, GLI1, UPF3A, RASSF8, MVK, TOP3A, COL14A1, DSTYK, NFKBIE, ZBP1, MGST2, SLC11A1, FRS2, MAP1B, KCNC1,
SLC26A10P, RALGDS, EDIL3, AKAP5, GATAD1, PTGES2, KCNQ3, RUNX2, ANK1, ADGRG6, UBASH3A, SSH3, C8ORF60, APPBP2, FAM186A, ACAT2, ARL8B, OR1F2P, KEL, SNRPD3, EPB41L5, POLR2K, NRXN3, KMO, TUBA1A,
KCTD20, PKD1P1, MTUS1, ARID4B, ACRV1, ZNF484, RPS6KA3, PITPNA, SLC35F6, NPEPPS, VAMP4, BCL7B, AKT3, ARAP1, KLHL7, LRP10, MDM2, GRK6, SH3TC2, RAP1A, VPS54, GJA8, DEGS1, OR12D2, PARPBP,
MAN1A2, ANXA2P3, AVP, LZTS3, HPCAL4, GIPC1, H1-1, FAM168A, TAP2, SNRNP35, ZNF646, ANXA2, LOC100131825, EXOC5, PTCH1, PSTPIP1, RAP1GAP, VPS13D, SCUBE3, DYNC1LI1, NDUFAF5, PGRMC1, NFYA, SLC8B1, BLK,
RCE1, MBD2, ADGRE2, ALOX12P2, BCORL1, ESPL1, HHIPL2, KRT37, CLEC1A, PPP1R17, KIT, MAP2K4, DAAM1, WAS, HLA-E, GTF2A1, TFE3, CFAP70, ACADVL, SLC25A14, TMED9, APOBEC1, LIMS1, HDAC7, FAM153A,
LRRFIP2, TMEM259, HERC3, FN3K, LFNG, ACBD3, NQO1, GMIP, DGCR5, RPS6KB1, CALCB, TM9SF3, DPH5, DNAJB2, FLT3LG, KCNC2, ATP6V1C1, GABRR2, NR2F1, GRPR, DUS4L, ESRP2, CTSA, POLD4, SLC5A2,
CDK13, CDC5L, CYCS, ASF1B, SMPD1, LHX3, SYNC, BEGAIN, RECK, HTR7P1, SSUH2, JUN, RAP2B, TPSD1, DIS3, S100A13, TGFB1, TREH, CYP1A2, RRBP1, TMEM106C, HSPA12A, KLF17P1, TXNDC9, CUL3,
SIGIRR, FNDC8, TTLL3, PDE1B, CCND3, MINDY2, HMGB1, RIMS2, FAM66D, LIPE, UBE2A, SMG7, VTI1B, EXOG, PHKG2, OBSL1, SZT2, VPS45, PNPLA2, PRRX1, AQP7, RASSF7, MED31, COG2, HNRNPR,
CHMP1A, ABCA2, NEK2, GDI2, TOM1, MUS81, REEP5, SV2A, CLPB, RBPMS, LEF1, EMD, FAM124B, AAAS, DLK1, NADSYN1, GSTM2, ZBTB14, CARHSP1, ALKBH4, SCCPDH, CIITA, EXOC2, DUT, MGAT4C
